PA2G4
Homo sapiens, CM4AI KOLF21J CRISPRi Gene Perturbation Atlas, Harmonizome

Up-regulated genes (246):
ABCA8, ABRACL, ACBD7, ACKR3, ACTL10, ADAM32, ADAM8, ADAMTS6, ADGRG7, AGR2, ANGPTL6, ANKRD53, AP5S1, AQP8, ARL13A, ARMC12, ASAH2, ASCL3, ATIC, ATP1A4, ATRAID, B4GALNT2, BRD8, BTLA, BTNL2,
C1orf232, C22orf42, C5orf46, C6orf118, C6orf58, C8orf74, CCL5, CCR3, CD160, CD300LG, CEACAM21, CELA3B, CELF6, CFAP126, CFP, CHD7, CHRAC1, CHRNA10, CKM, CLCC1, CLDN16, CLDN23, CLEC20A, CLIC3, CLTB,
CLTRN, CPHXL2, CRYBB2, CTAGE9, CYP4Z1, CYTIP, DACT2, DCLK3, DEFB124, DENND5B, DIO3, DLX1, DLX3, DMP1, DNM1, DNTT, DQX1, DUSP28, ECEL1, EMP1, EPCIP, EPGN, EPO, ERCC1, F2RL2,
FAM209A, FBXO39, FER, FGF7, FGFR3, FIMP1, FNDC1, FOXN4, FRK, G6PC1, GAS2L2, GCKR, GDF6, GJA4, GNA15, GNRH2, GOLGA6A, GP1BA, GPR26, GPR6, GRIN1, GSC2, GSTA3, GUCY2F, HAAO,
HKDC1, HLA-DQA1, HOPX, HSD17B13, HTRA4, ICAM4, IFT74, IGF1, IL9R, IRX4, ISLR2, ITGA8, KCNK4, KCNMB1, KCNN4, KIF19, KL, KLHL36, KLRF1, KYNU, LAMB3, LCN1, LDB3, LGALS7B, LILRB3,
LIPT1, LMNTD2, LRRC31, LRRC74A, LST1, LTF, LYNX1, MAP3K2, MAPK11, MEOX1, MFSD6L, MICU2, MIXL1, MORC1, MPL, MRPS27, MS4A15, MS4A4E, MUC1, MXI1, MYO1A, MYOCOS, NDRG1, NELFB, NEURL3,
NFIA, NHERF4, NHLH2, NMUR1, NOP10, NOX1, NUMB, NXNL1, OPTC, OR1F1, OR2A25, OR52E5, PALB2, PCDHA8, PCDHGA3, PIRT, PKP1, PLA2G4D, PLA2G5, PNLIPRP1, PNMA6F, POTEF, PRB1, PRDM7, PRSS33,
PRSS50, PTGER2, PTH1R, RBBP8NL, RGPD4, RHAG, RHCE, RHEX, RLN3, RPF1, RS1, S100P, S1PR1, SAA2, SCN10A, SEC31B, SELPLG, SERGEF, SERPINB4, SERTM1, SHISA3, SIAE, SLAIN1, SLC13A5, SLC15A5,
SLC28A3, SLC35D2, SLC4A9, SLC6A4, SLC7A4, SOWAHB, SP6, SPATA31C1, SPDEF, SPI1, SPMIP2, SPMIP9, SRMS, STKLD1, SYTL5, TAF7L, TBC1D15, TBC1D26, TENT5D, TEX52, TGM4, TIRAP, TMEM176B, TMEM204, TMEM225B,
TMEM54, TMEM86A, TMIE, TMOD4, TNFAIP3, TNFRSF11B, TRIM16, TRIM31, TRIM60, TRMT10A, TTC24, TUB, TUBA3E, TYSND1, UPB1, VTN, WDR83OS, XIRP2, YPEL4, ZC2HC1C, ZPBP
